Organism: Homo sapiens
Source: Harmonizome dataset Tahoe Therapeutics Tahoe 100M Perturbation Atlas
Set type: drug perturbation
Association: gene-drug perturbation associations by differential expression of gene following drug perturbation
Measurement: gene expression by RNA-seq

Increased expression (100):
- GAPDH (glyceraldehyde-3-phosphate dehydrogenase)
- ZSWIM6 (zinc finger SWIM-type containing 6)
- EXT1 (exostosin glycosyltransferase 1)
- PTMA (prothymosin alpha)
- INTS6 (integrator complex subunit 6)
- HSPA5 (heat shock protein family A (Hsp70) member 5)
- ASPH (aspartate beta-hydroxylase)
- HIVEP2 (HIVEP zinc finger 2)
- VCL (vinculin)
- KCNMA1 (potassium calcium-activated channel subfamily M alpha 1)
- ARIH1 (ariadne RBR E3 ubiquitin protein ligase 1)
- SEMA4A (semaphorin 4A)
- FNDC3B (fibronectin type III domain containing 3B)
- CRIM1 (cysteine rich transmembrane BMP regulator 1)
- RABGEF1 (RAB guanine nucleotide exchange factor 1)
- YWHAZ (tyrosine 3-monooxygenase/tryptophan 5-monooxygenase activation protein zeta)
- ZC3HAV1 (zinc finger CCCH-type containing, antiviral 1)
- HSP90B1 (heat shock protein 90 beta family member 1)
- RAB10 (RAB10, member RAS oncogene family)
- RPS6 (ribosomal protein S6)
- PDLIM5 (PDZ and LIM domain 5)
- CANX (calnexin)
- ATF6 (activating transcription factor 6)
- NFAT5 (nuclear factor of activated T cells 5)
- GBE1 (1,4-alpha-glucan branching enzyme 1)
- GOLGB1 (golgin B1)
- MCL1 (MCL1 apoptosis regulator, BCL2 family member)
- TBC1D8 (TBC1 domain family member 8)
- NPM1 (nucleophosmin 1)
- NR3C1 (nuclear receptor subfamily 3 group C member 1)
- MKLN1 (muskelin 1)
- LRRC23 (leucine rich repeat containing 23)
- HSP90AB1 (heat shock protein 90 alpha family class B member 1)
- PITPNC1 (phosphatidylinositol transfer protein cytoplasmic 1)
- CD55 (CD55 molecule (Cromer blood group))
- HNRNPA2B1 (heterogeneous nuclear ribonucleoprotein A2/B1)
- ATP2B1 (ATPase plasma membrane Ca2+ transporting 1)
- PABPC1 (poly(A) binding protein cytoplasmic 1)
- ERRFI1 (ERBB receptor feedback inhibitor 1)
- DNAJC3 (DnaJ heat shock protein family (Hsp40) member C3)
- SLC38A2 (solute carrier family 38 member 2)
- ERO1A (endoplasmic reticulum oxidoreductase 1 alpha)
- CTBP2 (C-terminal binding protein 2)
- RPS25 (ribosomal protein S25)
- CLIP2 (CAP-Gly domain containing linker protein 2)
- APLP2 (amyloid beta precursor like protein 2)
- ACTG1 (actin gamma 1)
- ERO1B (endoplasmic reticulum oxidoreductase 1 beta)
- PDE4D (phosphodiesterase 4D)
- RPL37A (ribosomal protein L37a)
- HSP90AA1 (heat shock protein 90 alpha family class A member 1)
- AEBP2 (AE binding protein 2)
- HILPDA (hypoxia inducible lipid droplet associated)
- RPS12 (ribosomal protein S12)
- GOLGA4 (golgin A4)
- PKM (pyruvate kinase M1/2)
- FBXO11 (F-box protein 11)
- BICD1 (BICD cargo adaptor 1)
- RCOR1 (REST corepressor 1)
- GPC6 (glypican 6)
- MYO1E (myosin IE)
- SLC2A3 (solute carrier family 2 member 3)
- GPATCH2L (G-patch domain containing 2 like)
- LRRFIP1 (LRR binding FLII interacting protein 1)
- ANKRD17 (ankyrin repeat domain 17)
- IER3 (immediate early response 3)
- RPL23 (ribosomal protein L23)
- NFE2L2 (NFE2 like bZIP transcription factor 2)
- RPS11 (ribosomal protein S11)
- SOD2 (superoxide dismutase 2)
- ANXA2 (annexin A2)
- RPS23 (ribosomal protein S23)
- RPS24 (ribosomal protein S24)
- SEC31A (SEC31 homolog A, COPII component)
- RPL31 (ribosomal protein L31)
- ELL2 (elongation factor for RNA polymerase II 2)
- PPP1R15A (protein phosphatase 1 regulatory subunit 15A)
- NXN (nucleoredoxin)
- RPL9 (ribosomal protein L9)
- SEPTIN9 (septin 9)
- LTBP1 (latent transforming growth factor beta binding protein 1)
- RAD51B (RAD51 paralog B)
- UBR5 (ubiquitin protein ligase E3 component n-recognin 5)
- TUFT1 (tuftelin 1)
- GFPT1 (glutamine--fructose-6-phosphate transaminase 1)
- RUNX1 (RUNX family transcription factor 1)
- CADM1 (cell adhesion molecule 1)
- SIK3 (SIK family kinase 3)
- EGR1 (early growth response 1)
- AGPAT4 (1-acylglycerol-3-phosphate O-acyltransferase 4)
- MORF4L2 (mortality factor 4 like 2)
- EMP1 (epithelial membrane protein 1)
- ZFAND3 (zinc finger AN1-type containing 3)
- ANKRD11 (ankyrin repeat domain 11)
- PTGES2 (prostaglandin E synthase 2)
- NEDD4L (NEDD4 like E3 ubiquitin protein ligase)
- MTDH (metadherin)
- SFTPA2 (surfactant protein A2)
- GPRC5A (G protein-coupled receptor class C group 5 member A)
- TAX1BP1 (Tax1 binding protein 1)

Decreased expression (100):
- PTGS2 (prostaglandin-endoperoxide synthase 2)
- FN1 (fibronectin 1)
- CYP1B1 (cytochrome P450 family 1 subfamily B member 1)
- ITGA1 (integrin subunit alpha 1)
- HMGA2 (high mobility group AT-hook 2)
- NRG1 (neuregulin 1)
- TMEM156 (transmembrane protein 156)
- KLHL5 (kelch like family member 5)
- OSMR (oncostatin M receptor)
- NAMPT (nicotinamide phosphoribosyltransferase)
- FTH1 (ferritin heavy chain 1)
- ABCA1 (ATP binding cassette subfamily A member 1)
- SYT1 (synaptotagmin 1)
- SCD (stearoyl-CoA desaturase)
- ETV1 (ETS variant transcription factor 1)
- SOX4 (SRY-box transcription factor 4)
- GLIS3 (GLIS family zinc finger 3)
- SQSTM1 (sequestosome 1)
- DCBLD2 (discoidin, CUB and LCCL domain containing 2)
- NRP1 (neuropilin 1)
- GPCPD1 (glycerophosphocholine phosphodiesterase 1)
- TMEM165 (transmembrane protein 165)
- TMSB4X (thymosin beta 4 X-linked)
- HIF1A (hypoxia inducible factor 1 subunit alpha)
- DDX5 (DEAD-box helicase 5)
- RUNX2 (RUNX family transcription factor 2)
- RAI14 (retinoic acid induced 14)
- TMSB10 (thymosin beta 10)
- MCTP2 (multiple C2 and transmembrane domain containing 2)
- AOPEP (aminopeptidase O (putative))
- MRPS6 (mitochondrial ribosomal protein S6)
- ZMYND8 (zinc finger MYND-type containing 8)
- PRRC2C (proline rich coiled-coil 2C)
- SMOX (spermine oxidase)
- TNS3 (tensin 3)
- NPEPPS (aminopeptidase puromycin sensitive)
- RASSF8 (Ras association domain family member 8)
- NPC1 (NPC intracellular cholesterol transporter 1)
- HIPK2 (homeodomain interacting protein kinase 2)
- PELO (pelota mRNA surveillance and ribosome rescue factor)
- EFNA5 (ephrin A5)
- ETV6 (ETS variant transcription factor 6)
- FAM20C (FAM20C golgi associated secretory pathway kinase)
- BASP1 (brain abundant membrane attached signal protein 1)
- S100A6 (S100 calcium binding protein A6)
- MAP3K5 (mitogen-activated protein kinase kinase kinase 5)
- CDH11 (cadherin 11)
- IFI16 (interferon gamma inducible protein 16)
- SOS1 (SOS Ras/Rac guanine nucleotide exchange factor 1)
- LRP5 (LDL receptor related protein 5)
- LY6E (lymphocyte antigen 6 family member E)
- ARHGAP35 (Rho GTPase activating protein 35)
- RBM25 (RNA binding motif protein 25)
- PTPN12 (protein tyrosine phosphatase non-receptor type 12)
- ZFP36L1 (ZFP36 like 1 zinc finger CCCH-type)
- ITGB5 (integrin subunit beta 5)
- LOC112694756 (uncharaterized LOC112694756)
- TSC22D1 (TSC22 domain family member 1)
- RTN4 (reticulon 4)
- AHR (aryl hydrocarbon receptor)
- DUSP6 (dual specificity phosphatase 6)
- CPEB4 (cytoplasmic polyadenylation element binding protein 4)
- NRIP1 (nuclear receptor interacting protein 1)
- FAF2 (Fas associated factor family member 2)
- SIPA1L2 (signal induced proliferation associated 1 like 2)
- DNAH5 (dynein axonemal heavy chain 5)
- FNBP1 (formin binding protein 1)
- VEGFA (vascular endothelial growth factor A)
- ARHGAP5 (Rho GTPase activating protein 5)
- RICTOR (RPTOR independent companion of MTOR complex 2)
- ATXN10 (ataxin 10)
- FBN1 (fibrillin 1)
- TGFB2 (transforming growth factor beta 2)
- KHDRBS1 (KH RNA binding domain containing, signal transduction associated 1)
- LMNA (lamin A/C)
- GCC2 (GRIP and coiled-coil domain containing 2)
- CFB (complement factor B)
- CP (ceruloplasmin)
- LOC102724023 (glutamine amidotransferase class 1 domain containing 3B)
- TGFBR2 (transforming growth factor beta receptor 2)
- LIFR (LIF receptor subunit alpha)
- TFPI2 (tissue factor pathway inhibitor 2)
- TGFA (transforming growth factor alpha)
- P4HA1 (prolyl 4-hydroxylase subunit alpha 1)
- ADD3 (adducin 3)
- CCNJL (cyclin J like)
- SON (SON DNA and RNA binding protein)
- SYNJ2 (synaptojanin 2)
- CAB39 (calcium binding protein 39)
- DPYD (dihydropyrimidine dehydrogenase)
- ANTXR2 (ANTXR cell adhesion molecule 2)
- SLC20A1 (solute carrier family 20 member 1)
- AHI1 (Abelson helper integration site 1)
- ARID5B (AT-rich interaction domain 5B)
- NEMF (nuclear export mediator factor)
- LPCAT1 (lysophosphatidylcholine acyltransferase 1)
- TBL1XR1 (TBL1X/Y related 1)
- SPRED1 (sprouty related EVH1 domain containing 1)
- KDM5B (lysine demethylase 5B)
- PLAUR (plasminogen activator, urokinase receptor)

Gene set: BI-78D3_SW 900
BI-78D3 perturbation in SW 900 cell line (Tahoe Therapeutics)
